Experiment: linc1390 experiment 92 (part 1 of 2)
Species: Mus musculus
Database: LncRNA2Target, expression changes after lncRNA knockdown or overexpression

Genes that go up (2907):
Dock8, 4930402K13Rik, Lyrm2, Cyp4f18, Or4c12b, Hoxd1, S100a8, Spatc1l, Mrpl46, Hao1, Ppm1k, Hoxa10, Meox2, Extl1, Efcab11, Pcsk4, Or13a20, Atl3, Manbal, Cgas, Ost4, Zfp169, Hoxb3, Lst1, Retn,
Tc2n, Aqp7, Cyp2b23, Coch, Cchcr1, Duox1, Neurl2, Katnal2, Oas2, Ankrd52, Or10j3, Oaz3, Tbx21, Ncmap, Or5ac20, Tmem141, Or51ah3, Asb16, Leng1, Dach2, Krt15, Fibp, Stfa2, Vmn1r41, Or4c35,
Galnt13, Slc46a2, Fancl, Csf3r, Gtf2a2, Wdr18, Cngb1, 4930401C15Rik, Hgsnat, Pla2g6, Med27, Smim8, Wdr73, Il4, Slc4a1, Krtap8-1, B3galt4, Ces2c, Or4l15, Usp13, Lrmda, Ift25, Tmem217, Morn5, Krtap13-20,
Spata2l, Tbc1d8b, Slco1c1, Sobp, Sgms1os1, Zcchc13, Ngef, 9530059O14Rik, Or5ac25, Upk1b, Ap2s1, Mtf1, Dph7, Pxmp4, 9430018C23Rik, Ly6d, Bcl6b, Eprn, Mir124a-1hg, Gprc6a, Hpca, Ccl17, Tmem203, Arhgef37, Ubxn11,
Hectd3, Ndufa3, Hoxa2, Spata18, 4930483J18Rik, Rgs1, Rab39b, Zic5, Avpi1, Trim45, Naa10, Lemd3, Zfp459, Chgb, Mpi, Ube3b, Gkn1, Armc7, Asb1, 4921515G04Rik, Lyl1, Upp1, Or7a39, Hoxa11, Zfp189,
Slc28a2, 5830468F06Rik, Olfml3, Wnk4, Fbxl21, Lpar3, Fah, Fcrl1, Cacna1d, Sh3bgr, Ankrd33b, Lrrc8e, Cfap126, Hdac11, Or52h2, Or9s15, Zscan18, Trmt112, Kcnn3, Ptpro, 1700019M22Rik, Scube1, Trpm8, Gpc6, Krtap3-3,
Klf17, Or4f14b, Mir100hg, Gm28856, Dsc1, Gem, Hrh2, Cd72, Cacna1c, Aldh8a1, Grm2, Zfp696, Spata1, Mms19, Idi2, Sema4g, Erc2, Mcpt2, 5430439C14Rik, Zbtb8b, Lancl1, Mical2, Mug2, Napsa, Tha1,
Psg19, Tctn1, Rin3, Il1a, Hcls1, A130022F02Rik, Tgfbr3, Semp2l1, Abhd15, Cryaa, Slc6a12, Cited4, Gm19303, Sprr1b, Phlpp1, Il17re, Spmap2, Serpinb1c, Setd4, Acsm5, Or1j17, Gpr171, Hr, 1700012B07Rik, Ptprz1,
Npr3, Rbfox1, Bdh2, Itgb7, Sec23a, Ptger4, Or5v1b, A730008H23Rik, Fyn, Neto2, Myo5c, Pde3b, Zbtb8os, Or2y1g, Foxe3, Zfp607a, Gpr83, Farp2, Cd3g, Irf2, Mrnip, Or1e33, Gemin2, Or7g18, Gm10825,
Mrpl57, Ms4a8a, Scart1, Xab2, Mat1a, Or10g7, Zfp451, Tnfrsf8, Sbpl, Dusp21, Gm16485, Stfa1, Hrh3, E330013P04Rik, C1qa, Serpina1f, Arl5c, Kctd16, Alkbh6, Hoxd3, Ear10, Ccrl2, Tcte3, Ccbe1, Slc14a1,
Stx1a, Eid2b, 3110021A11Rik, Cc2d1a, Ptpn3, Serpina6, Or8b50, Or52k2, Acacb, Or5b117, Cfap61, 4930511A02Rik, G630030J09Rik, Muc5ac, Carmil1, Tfap2b, Tnnt2, Naip1, Mmp21, Rasa4, Niban3, Gtf2a1l, Prss42, Vstm5, Gsx2,
Erfe, Lama2, Ndufb1, Mttp, Pomt1, Vmn1r78, 1110003F10Rik, Tex26, Mtnr1b, Pdxdc1, Slc9a2, Pcdhb20, 4930452L12Rik, Atp5mj, Rorc, Rbck1, Ca5a, Klhdc9, Ppp1r12c, Abca9, Myg1, Krtcap3, Rbks, Ccdc54, Krt6a,
Add2, Tnxb, Irf5, Per3, Gimap5, 5830428M24Rik, Rspo4, Mbnl3, D030034A15Rik, Siglece, Slc44a4, Or8b53, Cysltr2, Uba1y, Eif1b, Zfp580, Fam76a, Jhy, Matcap1, Tacr3, Dtx2, Col4a5, Elfn2, 4933440N22Rik, C130057N11Rik,
Serhl, Polr1h, Rnf32, Drg2, 5830405M20Rik, Abca8b, Bmp2, Ssxb1, Il18, Csad, Myo9a, Prb1b, Zfp839, Actbl2, Trappc1, 4930550C14Rik, Nlrp14, Pcdhga4, Smn1, Kng1, Pik3cb, Rsbn1, Stap1, Arsg, Ly86,
Itgax, Rax, Atf7, Mc4r, Or6c213, Scara5, Prg4, Hrct1, Dctn6, Gzmk, Slc5a3, Napb, Or1n2, Cldn34b2, Krtap6-7, Ccer1, Kcnmb4os1, Cep97, 1700001L05Rik, Astn2, Osr2, Klra12, Gvin4, 1700022E09Rik, Mindy4,
Zbtb48, Tmem40, Terb1, Gpr141b, Prr27, Zfp788, Nts, Ckmt2, A030012G06Rik, Cttnbp2, Zkscan8, Slit1, Grid1, Cd4, Xrcc1, Glra3, Gtf2h4, Rnf126, C3ar1, Atad3aos, Krt5, Tcstv1a, Adamtsl3, Frmpd3, Gsdma2,
Emc10, Cimip1, Trim29, Hrh4, Vac14, Or2ag15, Gmip, Plcxd2, Pyroxd2, Or10z1, Tent2, E330032C10Rik, Acox3, Siglec1, Klhl1, Gp2, Sec14l2, Orai2, Rmp24, 4933402J10Rik, Ldhd, Or6p1, Sytl2, Ovgp1, Dus2,
Zfp217, Gm3474, Ccdc7b, Lrrc4, Nudt8, Serpini1, Gbp8, Ctss, Prl7c1, Evc, Samtor, Cfap107, Rtn4rl2, Use1, Allc, Il20ra, Gm5577, Or5t7, Fap, Apob, Krtap1-5, Apc2, Pcdhb15, Zfp800, Hapln4,
Jazf1, Hydin, Gsdma, Vmn1r21, Capstert, 1700016G22Rik, Bckdha, Jmjd7, Or5b98, Churc1, Agtr1a, Dad1, Glyctk, Gm20747, Sult6b1, Or4c103, Ttll13, Agr2, Zscan30, Prkab2, Gramd1c, Tnmd, Nudt16l1, 1700016B15Rik, 1700018B24Rik,
Serpinb3c, 2310061I04Rik, Ctnnd2, Itih3, Sema4b, Reg3g, Cd300c2, Zp3r, Pinlyp, Mageb1, Tmod4, Fcgr2b, Sycp1, Or4c58, Or4c3d, Dpysl4, Heyl, Gucy2c, Gm19522, Fundc2b, 9630033C03Rik, Ciao3, Slc25a29, Zfp523, Ticam2,
Or12e1, Or5h22, Lipc, Clstn2, Gm5897, Gimap1, A030005K14Rik, Fancd2os, Fer1l4, Or4s2b, Vmn1r85, Lrrc15, 4933406P04Rik, Ankrd55, Hoxa6, Myo15b, 0610042G04Rik, Esam, Fam186b, Dpep1, Gpr157, Slc16a8, Qprt, Krtap2-4, Ntsr2,
Cd93, Pcdh10, Rnf138, Fgl2, Atcay, Gm5622, Scd3, Prss34, Or8k22, Acot6, Or4f6, Csdc2, Dmkn, C5ar1, Pou2af1, Vmn2r89, Lhx9, Kcnv1, Krt23, Plcxd1, Rapsn, Atp2b2, Zbtb41, Il16, AW112010,
Lbp, Chrna10, Card11, Cebpa, Recql5, Nherf2, Or6c88, Defb5, Ugt3a2, Or5p1, Hbp1, Enpep, Usf3, Tecpr2, Atp11c, Ttc39d, Msantd1, Wdr95, Acot8, Prph2, Commd5, Cyp27b1, Drc11l, Cracd, Or2r2,
Ntmt1, Tmem190, Vgll1, Gpr173, Krt80, Or2ah1, Smim13, Pyurf, Gm3230, Nr2c1, Msra, Abcg5, Tekt5, Septin3, Hexim2, Gm4532, Alg1, 5730575I04Rik, Haghl, Serpina7, 1810009N02Rik, Adam26a, Rfx4, Cybb, Or52ab4,
Shld1, Hdac10, Tbx10, Npm2, Ikbke, Coro6, Slc60a1, Slc45a1, Abcc3, Lurap1, Tubg2, Taf4b, Gstt2, 2010308F09Rik, Or2b28, 4833422M21Rik, Chct1, Klhl40, Dipk1b, Ppp2r3a, Setmar, Exosc5, Zfp90, Lrrc51, Tmem192,
Il1r2, Or13p5, Or6c202, Or52e8b, 9430099H24Rik, Cd52, Vwa7, Tmem63c, Slx1b, Itga7, Tdpoz9, Itih4, H2az1, Or10q12, Letm2, Bsn, Slc22a15, Speg, Nsg2, Or2a5, Chst2, Gfra2, Ttbk1, A230065N10Rik, Bace2,
Or6z7, Chrna3, Zfp41, Ahsa2, Stoml1, Fgf6, Igh-VJ558, 1700047E10Rik, Rnf123, Themis, Akr1c21, Tbxa2r, Snx8, Il15ra, Rbm12b1, Phkg2, Ntrk1, Dlgap4, Mecom, Plppr3, Ccs, Nkx2-9, Il9, Iqcf1, Atp8b5,
Gucy1a1, Zfp59, N4bp2l1, Flg, Phyhipl, Mansc1, Prdm11, Gba2, Kitl, Bex3, Cpa2, Pitpnm2, Nkain2, Sergef, C1ql1, Ppt2, Kcnk10, Gli3, Gnb3, Camkv, Gpn1, D17H6S53E, Slc36a4, Ccnd3, Cryga,
Or1j21, Exosc4, Tstd3, Pdc, BC030867, Pthlh, Sntb1, Prss21, Mtarc1, Nanos3, Bmerb1, Mamdc2, Cst9, Crebrf, Zfp36l2, Or11l3, 3300002I08Rik, Nr2c2ap, Tatdn3, Isl2, Armcx5, Ggt5, Slc22a21, Bfsp1, Lifr,
Artn, Csgalnact2, Cd151, Ednrb, Stra6l, Tex19.2, 1810019N24Rik, Upb1, Snf8, Nod2, Slc36a3, Endou, 1700088E04Rik, Syne3, Ttc36, Cmc1, Tgm1, 1700001F09Rik, Otc, Or13c7c, Ldhc, Hbb-bh1, Sf3b5, Nbeal2, 4930453L07Rik,
1700037C18Rik, Ifnb1, Adat3, Gm8630, Dynlrb2, Fcer1a, F13a1, Cfap141, Asphd2, Tacstd2, Mettl22, Tmem86a, C530036F05Rik, Cyp2b9, Ubl5, Or8k25, Rel, Gcm1, Wfdc1, 2900016J10Rik, Or5d36, Asic2, Mia, Dgcr6, Or1j18,
Vmn1r67, Ctse, Serac1, D230038C21, Tmem260, Ropn1l, Fam13a, 1700129C05Rik, Dnaaf19, Ankrd23, Klk10, Zfp184, Alyreffm1, Cd53, Or2t48, Col19a1, Uvssa, Stfa3, Rims4, Nek3, Aif1, 5430434G16Rik, Fosb, Nrip2, Fcf1,
Pf4, Clic3, Glt6d2, Rnaseh2a, Snrnp25, Prkrip1, Ficd, Togaram2, Tnfaip6, Or6c217, Psg27, Mri1, Dalrd3, Platr26, Josd2, Or6c211, Mpv17l2, Capza3, Oas1b, Amy1, A730056A06Rik, 4930518J21Rik, Kcnt2, Krtap5-2, Rtl8c,
Aspn, Myh1, Ube2q2l, Itpkc, Plscr2, Ahi1, Mr1, 4930570B17Rik, Or51f23b, Pde11a, Eras, A730063M14Rik, Ar, Ranbp3, Fndc9, Klk1b24, Pax3, Chrm3, Tssk5, Aoc3, Uqcrc1, Mrgpra4, Scrn1, Sugp2, Spata31h2,
Dnttip1, Mtfp1, Srpx2, Asb14, Hint2, LOC435333, Kcnk5, Urod, Col11a2, Thtpa, Cyp3a13, Shc3, Ube2ql1, Slamf9, Rp1, Rsad2, Col13a1, Cldn14, Pex39, 4931402G19Rik, Chia1, Or3a1, 1700061I17Rik, Or11g2, Pcdha4,
Itga10, Dnajc19, Oasl1, Antxrl, 1700092E16Rik, 4930470F04Rik, Or8s8, Epsti1, Insrr, Wfikkn1, Ttll3, Pole3, Ccl9, Syt16, A030001D20Rik, Ppp2r5b, Ak8, Aatk, Clec2i, Prr30, Ulbp1, Tmed11, Zbtb42, Gfus, Rgs5,
Hid1, C4bp-ps1, Dlgap3, Ovch2, Scnm1, Pla2g12b, Mycs, Cldn18, Pdcd1, Fxyd7, Prkcq, Gpx4, Mvd, Dpysl5, Mbd3l1, Capns2, Trpv2, Spata17, Cox6a2, Edn3, Or10j27, Vmn1r201, Or2ag20, Ralgps1, Ppp1r3a,
Tlr5, Bhmt, Zfp507, Muc5b, Defa31, Nipal2, Gja10, Kcnk7, Cplx1, Alppl2, Mir99ahg, Mrpl54, Or1e17, Evx2, Zkscan5, 4930408K08Rik, Ceacam12, Bnip5, Serpina3n, Nherf4, Kdm5d, Ramp1, Paqr8, 9330159N22Rik, Apcs,
Kcnj16, Rpap1, Eci2, AU022855, Ipo13, Rasgrp1, Ankrd50, Hp, Fam135b, Mcf2, Ptprm, Apol7c, Slc2a12, Plppr4, 8030450B20Rik, Or10s1, Crybg2, Kcnk3, Nlrp4e, Gm5142, Mrps11, Kcnk4, Ccar2, Tmem88, Zfp54,
Cpne6, Or6z1, Havcr1, Irak3, Zbtb7a, R74862, Hivep3, 4930579K19Rik, Magea13, Il25, Or10ag58, Ccnk, Vti1a, Macf1, Pla2g2e, Fadd, 5330411O13Rik, Adgre1, Rfng, Mrps30, Oprk1, Krtap14, Cryl1, Cxcr2, 5330430B06Rik,
Dok5, Sox10, Slc23a1, Ms4a7, A130019P10Rik, Nipal3, Pot1b, Accs, Enam, LTO1, Lhfpl5, Degs2, Yod1, Retsat, D030025P21Rik, Tnfsf9, Mtln, Yipf6, Tmem126b, Or7g34, Pfpl, Igsf23, Ccdc184, Cbr4, Prkg1,
Nfkbil1, Cox7b, Kyat1, 1700003F12Rik, Tef, Or4c107, St8sia6, Ankrd48, Defb6, Dph1, Cyp2a4, Neto1, Mnx1, Kcnh1, Tubg1, Sult5a1, Apip, Mycbpap, Or5p68, As3mt, Arl6ip4, Vmn1r56, Pax7, 4930562F07Rik, Marco,
Cd300lf, 4930563E22Rik, Hoxb1, Fcgr4, Afp, Tlr8, Lix1, Coq8b, Mob3b, Perm1, Tekt1, Ano1, Spata31g1, Sat2, Gng3, Or4a15, Flywch2, Adam11, Hoxb13, Haus5, Akp3, Pptc7, Slc4a1ap, Hivep1, Apoa2,
Leng8, Itgb1bp1, 1600027J07Rik, Cep128, Sdhaf1, Astl, Vipr2, Trim10, Gsta1, Nudt1, Magoh, Asgr1, Atrip, Atp4a, Ldhal6b, 5033423K11Rik, Sox19, Folr2, Hgh1, Tbck, Tspyl2, Myo15a, Mrpl11, Tcp11x2, Or13a26,
Leap2, Atp5f1d, Klb, 5830490A04Rik, Gpr155, Mpg, Shd, Sgf29, Sult1c2, Bola1, Chrm4, Tmem134, Syn3, Tgm5, 6030487A22Rik, Sncg, Cep85l, Trim63, Tril, Gm9182, Crispld1, Or8b1d, Kcnd1, Cxcl1, Dpm2,
Hscb, Kansl1l, Clcf1, Or8j3, 4930503E14Rik, Nr1d1, Or10aa1, AI467606, 1700003G18Rik, Kcnq4, Vmn1r58, 6720422M22Rik, Rnf38, Shc4, Abcb8, Tesc, Cmbl, Omd, Pax4, G6pc3, Atad5, Preb, E130202H07Rik, Mtx1, 8430432A02Rik,
Cnga2, F12, Or8g24, Gm5589, Timm10b, F13b, Slc45a3, Rad9a, Atxn7l1, 1700013G24Rik, Ebf1, Zfp87, Pamr1, Acox2, Or5ac19, F11, Klrk1, Borcs7, Chdh, Reep2, Scrt1, Or10ak16, Foxf2, Sofu1, F830010H11Rik,
Ap5z1, Zfp12, Tsku, Klhdc4, Atp8a2, Ptgir, Cacng1, Hsd17b1, Snhg14, Htt, Lingo2, Lta, Vmn1r237, Vmn1r73, C030040A22Rik, Or5b104, Selenov, Aprt, Fcrl5, Bpifb1, Shank3, Or6k6, Nkx2-5, 4930474M22Rik, Tmprss15,
Gm19665, Fbxo7, Ptchd3, Adcy10, Prima1, 9530002B09Rik, 2310001K24Rik, Cdh16, Ppp6r2, 1700008P02Rik, Dnaaf11, Vav1, Klhl6, Gm16223, Ifi44l, Nlrp5, Smg9, Traf3ip3, Or2b4, Htr1d, Xrcc5, Lrtm2, Thyn1, Upk2, Dhrs9,
Clcn6, Tmem82, Zfyve19, Tigd5, Akap5, Mybph, 1700125G22Rik, Or4a2, Coa7, AW552889, Awat2, Cdx1, 2310007H11Rik, Tsga8, Mrc1, Or5m10b, Pex16, Atxn1, Hspa12a, Zfp867, Ddx49, Lhx5, Sft2d3, Robo3, Maip1,
Tbc1d25, Defb41, Nkg7, Epha3, Or2at1, Adamts12, Or2ad1, Acot11, Cyp2d34, Gprin1, Iqcf5, Ankrd61, Ndufa9, Ptgis, Ccl4, Stab1, Fam24a, Lin37, Nfam1, Vsir, 2410024N13Rik, Aspa, Sycp2, Pygo1, C8b,
Slc22a4, Gdap1, Rflnb, Ercc1, Lce1i, Pign, Or7g16, Serp2, Kcnmb2, Neurog3, Or13p3, Fxyd1, 4930485G23Rik, Greb1, Twf2, Dhdh, Nrk, Clps, Mus81, Insyn1, Ncf2, Hhip, Acot3, Ppp1r18os, Samd9l,
Csta2, Zfand4, Grik1, Col15a1, Prm2, Mmp11, Gt(ROSA)26Sor, Cfap418, Or10j7, Hdac6, Zfp111, Slc46a1, Lpxn, Aarsd1, Bsnd, Fhl4, L3mbtl4, 1700020A23Rik, Or14c41, Apba2, Cdh5, Sbsn, Svs6, H2bc21, Scml2,
Zmiz2, 4930557B21Rik, Nicn1, Zkscan14, L1cam, Tesmin, Cxcr6, Pms2, Acaa1b, Or51h1, Disc1, H60a, 1700120K04Rik, Zfp972, Sorcs2, Cpz, Baiap2l1, Ubr3, P2ry12, 1700080G18Rik, Cd80, Rex1bd, Fyb1, Lmx1b, Psmb4,
Fv1, Clcnkb, H2-Aa, Klf1, Scg2, Cacng8, Mctp1, Zfp458, Inmt, Sox5, Rem2, Or5af1, Zfp689, Bpifa3, Tspyl5, Elf5, C4a, 2210016H18Rik, Tslp, Or1j12, Serpina3k, 2010204K13Rik, Ripor2, Akr1c12, Hsd11b1,
Unc79, Fezf1, Gpsm3, Foxi2, Clca2, Coa8, Zfp341, Tnni1, Tac2, Bbof1, Magee1, Adh1, Cdh8, Ucp2, Crybb2, Foxk1, 9530036O11Rik, Lrrc25, Treml1, Lsm5, Mertk, Pglyrp1, Cyp4a14, Stmn4, Orm3,
Exosc6, Krt27, Asb5, Ogfod2, Itk, Nlrp4f, Crabp2, Isx, Kir3dl2, Serpina10, Mhrt, Cd177, Acan, Hoxd9, Ccl24, Or8g54, Plac1, Ptprt, Stard7, Or1j14, Hdgfl1, Idh3g, Or1f12, Mep1b, Zfr2,
Shprh, Mrps24, Nat2, Or8i2, Ntpcr, Zbtb17, Egfbp2, Pigo, Jph1, Arg1, Cyp2c55, Pcdhga7, 4633401B06Rik, Taf1c, Ngly1, Spo11, Prl7d1, Tmub1, 9930024M15Rik, 4932429P19Rik, Ndufv1, C530005A16Rik, Cys1, Ramp3, Hvcn1,
Calcoco1, Lcn2, Or5p63, Ssmem1, 1500010C09Rik, Lrrc18, Cdk5, Apol10b, E130118H10Rik, Zfp383, Zfp3, Btbd16, Rps6ka4, Whamm, Lrrn1, Pwwp2a, Mkrn3, Bnip1, Myh11, Vps29, Hnmt, Abi2, Col10a1, Fhl3, Or8g27,
Ifit1bl1, A030014E15Rik, Prorsd1, Snx17, Mb, Igfn1, Plce1, Clgn, Smtnl1, Zmat5, Tespa1, Aim2, Ctnnbl1, Ankrd39, Hoxa5, Vstm2l, Lpl, Mdh1b, Pspn, Fzd3, Fn3krp, Bcap29, Trgv2, Cyp2b13, Akap7,
S100pbp, Or4k45, Hspa1l, Krt85, Mrgprf, Ufsp1, Mmut, 6720462K09Rik, Cdhr4, Pramel1, Ppdpf, Ptger1, Or4f57, Echs1, Gjb4, Nmral1, Ptger2, Pde6b, Tepsin, Clvs2, Spns2, Morn1, Peli3, Ankrd44, Zfpl1,
Tmem132d, Ugt2b34, 9530039L23Rik, 4930474N05Rik, Cyp2b19, Vmn1r218, Clmn, Doc2b, 4930433N12Rik, Runx3, Vmn1r211, Defb11, Or52ad1, C2cd2l, Macc1, Slfn5, Dennd5b, Tnfsf12, Tbc1d4, Tbc1d10c, Acsf3, Or5b102, Gdf9, Bdkrb2, Lgr5,
Tek, Lamb3, Slc24a3, Akap17b, Amigo3, Scin, Or56b1, Myocd, Slc68a2, Enkd1, Atp8b1, Phex, Or4x13, Or9s27, Or5t16, Gkn3, Gemin7, Fam180a, Upk3b, Snrpe, Zfp26, Sema3a, S100a5, Onecut2, 2810474C18Rik,
9630003H22Rik, Prss30, Drd4, Drc8, Nkx1-2, Marchf1, Or1b1, Mtrf1, Pbx4, Iftap, Ly6g5c, Sla2, Ppargc1a, Dsc2, Ctu2, Kcnt1, Tnnc2, Ifi27l2b, Aars2, Sgms2, Tmprss4, Ptprh, Grtp1, Ppnr, Sytl4,
Cyp2f2, Zfp93, Chrm5, Il17f, Lpin3, Orc6, B230311B06Rik, Or52z12, Thrsp, Krtap4-13, Atp5me, Rab37, Plek, Dctn2, 1810062G17Rik, Zfp13, Chil6, LOC552906, Capn10, D030074K08Rik, Eda, Klrc3, Fabp1, Prl8a8, Cpb2,
Gdpd2, Lce1l, Spmip10, Cib1, Vps37b, 2210409D07Rik, Dnah10, Vars2, Zp3, Defb13, Insc, Tff1, 4933405L10Rik, Plcd3, Anxa9, Abcb5, Pnkp, C5ar2, Rpia, Fabp9, Trpc1, Lacc1, H2-T3, C1qb, Serpinc1,
Cdkl1, Usp17lc, Srek1ip1, Or8b12i, Sdk1, Hoxd4, Acap3, Gata3os, Slitrk2, Pex5l, Il1rap, Epgn, LOC100048770, Fbp2, Scnn1a, Gm6644, Upk1a, Sars2, Npy2r, Sgcd, BC022960, Foxl2, Cd14, Apoa5, Alpk2,
Slc37a2, Rhoh, Dio2, D730050B12Rik, Slc26a7, Trappc2l, 9430047G12Rik, Armc3, Bscl2, Gp9, Zfyve28, Or7a41, Lcn8, Igsf5, Drd3, 1700019A02Rik, Cd247, Cep43, Arv1, Tnfrsf1b, H2-M10.5, Tle6, Scgb3a2, Or8k27, Opa1,
Icam4, Ddt, 4930522H14Rik, S100a3, Nup50l, Klk1b8, Xlr3c, Eya2, Gja4, 4930447A16Rik, Dis3l, Cpne7, Tbl3, Slc22a6, Eqtn, Brinp1, C1rb, Spire2, Gm5111, Rarres2, Adamts8, Scn2b, Abi3bp, Ndufa1, Gas2,
Arhgef19, Or51a43, Slc25a34, Wap, Serpinb9e, Fbxo21, Pard3, Mfap5, Clec11a, Usp26, Pfkfb2, Hoxc13, Oosp1, Dpy19l4, Ech1, Cst7, Npb, 2300002M23Rik, Card14, 4930590J08Rik, Krt6b, Kdr, Fcsk, Slc2a4, Hspbp1,
Tbc1d24, Sstr1, Synpr, Ripply3, Maml2, Serpina12, Il36a, Itprid1, Alox8, Gbp4, Vwa8, Mpeg1, Tmem86b, Csta1, 4933427E11Rik, Cpxm2, Ttll11, Galr2, Nudt13, Zfp128, Adcy4, Wdr87, Mecr, 1700113H08Rik, BB085087
